FGFR3_druginhibition_36_GDS5023
Homo sapiens, Enrichr library Kinase Perturbations from GEO

Study: GDS5023
Set type: genes differentially expressed after knockdown, knockout, mutation or overexpression of the named gene
Resource: http://www.ncbi.nlm.nih.gov/geo/

Up-regulated or higher (300):
ABCC3, ABHD2, ACOX1, ACOX3, ACSF2, ACSL1, ACTR2, AGRN, AHCYL2, AHNAK, AKIRIN1, ALDH3A1, ALOX5, ALS2CL, AMOTL2, ANXA11, APOBEC3F, APOL1, AR, ARHGAP1, ARNT, ARRB1, ASCC2, ATG2A, ATP9A,
BAZ2A, BHLHE41, BTG1, C2CD2, CA2, CAMK2G, CAMK2N1, CAMK4, CCBE1, CCNI, CD151, CDC42EP3, CDH1, CDH6, CES1, CHP1, COL12A1, COL4A4, CREB3L2, CRY2, CSAD, CSTB, CTC1, CTDSP2, CTNNA1,
CTSB, CTSH, CYB5A, CYB5R3, CYP26B1, CYP4B1, DAZAP2, DCTN1, DDX17, DHRS2, DNAJA4, DNHD1, DOK4, DPP3, DTNB, DTX4, DYNC1H1, ECH1, EEIG1, EHD4, EIF3F, EML1, EPAS1, EPHA1, ERBB2,
ERBB4, ERG28, ERO1B, ESRP2, FAM120B, FAM174B, FAT1, FBLN1, FBRS, FCHSD1, FGD3, FGFR2, FLNB, FNBP1, FOSL2, FOXP1, FXYD3, FYCO1, GABRE, GATA3, GRN, GSN, GSTA2, GSTM1, HES1,
HID1, HLA-B, HLA-C, HS1BP3, HS6ST3, IDH1, IGF2R, IGFBP3, IGFBP5, IKBKE, IL17RC, IQSEC2, IRF2BPL, ITM2C, JAK1, KANSL1, KATNIP, KDM6B, KIF3B, KLHL36, KRT19, LAMA5, LAMB2, LAMC1, LAMP1,
LASP1, LGALS3, LGALS3BP, LHPP, LINC00598, LMAN2, LOC100132005, LOC284837, LYPD6B, MAF, MAFIP, MAN1A1, MAPK3, MAPK8IP3, MB21D2, MFHAS1, MGAT3, MINDY1, MISP, MKRN1, MOGAT2, MUC1, MVP, MYO1C, MYO5B,
MYOF, NADSYN1, NAGK, NCSTN, NEBL, NEU1, NFKBIA, NOL4L, NPTN, NR2F2, NRXN3, NUCB1, OLFM4, OS9, OSTF1, PACS1, PARD6B, PCDH7, PCED1A, PELI2, PEPD, PGD, PI4K2A, PI4KB, PIAS1,
PIK3R1, PIP5K1C, PLEKHF1, PLXNA3, PLXNB2, POLR2A, PPP1R2, PPP1R37, PPP1R3B, PRICKLE1, PROC, PROM2, PRSS22, PSAP, PSME2, PTCHD4, PTK6, PTK7, PTPRM, QARS, RAB1B, RAB33B, RBCK1, RCAN1, RERE,
RETREG2, RGL2, RHBDF1, RHOU, RIPK4, RNF213, RNPEP, RREB1, RSU1, RTL6, RTP4, S100A6, SASH1, SCAMP2, SCNN1B, SCNN1G, SCPEP1, SDC4, SEMA5A, SGK1, SGPP2, SH3GLB2, SHKBP1, SIPA1L3, SIX4,
SLC17A6, SLC23A3, SLC25A6, SLC29A3, SLC35C1, SLC35E2A, SLC49A4, SLC9A1, SMIM30, SNCG, SORD, SORL1, SPINT1, SPIRE2, SPRING1, SPTAN1, SREBF2, SRGAP3, SSBP2, SSPN, ST3GAL1, ST6GALNAC2, STAT1, STAT2, STAT3,
STXBP2, SUSD6, TAPBP, TBC1D2, TBX3, TEF, TJP2, TKT, TLE5, TMC4, TMEM127, TMEM165, TMEM167B, TMEM179B, TMEM37, TMEM47, TMEM94, TNFAIP2, TNFRSF21, TNIP1, TOM1L2, TOR1AIP1, TP53, TPRA1, TRAPPC1,
TSC2, TSPAN14, TXNIP, UBA7, UBE2E1, UCP2, UPK1A, UPK2, VAMP3, VGLL1, VPS28, VPS9D1, VSIG2, WASL, WBP1, WNT4, WWOX, YPEL5, ZBTB7C, ZC3H12A, ZCCHC14, ZDHHC7, ZNF276, ZNF750, ZNRF1

Down-regulated or lower (300):
ABCA15P ABHD11 ACAD9 ACTN1 ADCY3 ADGRL1 AGAP3 AGPAT5 AHCY ALDH1B1 ALG3 ALYREF AP1M1 APEH APOLD1 AQP3 ARL2 ARL6IP1 ATP5MC1 B3GNT1 BAZ1B BOLA3 BORCS5 BRI3BP BYSL
C1orf174 C1QTNF2 CA12 CA9 CAD CALML4 CARM1 CBX1 CCDC142 CCNA2 CCND1 CCNF CCT7 CDC45 CDCA3 CDCA4 CDCA7 CDK4 CEACAM1 CEL CENPM CEP85 CIT CKS1B CKS2
CLTB CNN2 CNP COPS6 COTL1 CRTAP CSF2 CXCL8 DAZAP1 DCAF15 DCLRE1B DCTPP1 DDB2 DDX24 DDX56 DESI1 DMBX1 DMKN DNMT1 DPYSL3 DSN1 DTYMK DUS1L DUSP7 E2F1
EGFR EIF3B EIF3K EMC8 EMP1 ENO1 EPHB6 ERAL1 EREG ERRFI1 ETS2 EXOSC2 FADS1 FANCI FASN FBL FDX2 FGFBP1 FKBP4 FLNA FOXM1 GART GDI2 GET1 GNA12
GNA15 GOT2 GPI GRPEL1 GRPEL2 GSE1 GTSE1 GUCD1 H1-4 H2AC21 H2AZ1 H2BC9 H3C1 H3C11 HASPIN HBEGF HDGF HGH1 HMBS HMGA1 HNRNPAB HNRNPM HSPA8 IFRD2 IGFBP4
ILF2 IMPDH2 IPO4 ITGA2 ITGB5 KCNN4 KIAA1549 KIF18B KLF11 KPNA2 KRT17 KRT6A KXD1 LAD1 LAMA1 LANCL2 LDLR LIPG LMNB2 LOC100128816 LONRF3 LRP1 LRP8 LRPAP1 LRR1
LRRC58 LRRC59 MALL MAP3K6 MAT2A MBD3 MCM10 MCM3 MCM4 MCM7 MDH2 ME2 MFSD2A MKI67 MPP3 MRPL37 MRPS2 MRPS24 MRPS5 MTA1 MTHFD1L MYBL2 MYEOV NAA10 NABP2
NCAPD2 NDUFB10 NHP2 NOL6 NOP2 NPM3 NPRL3 NRP2 NUP188 NUP93 NXN OAS1 ODF2 OR1S1 PA2G4 PARD6G PASK PAXIP1 PHF19 PHLDA1 PKP2 PLA2G12A PLB1 PLCXD1 PLEK2
PLK1 PLOD3 PNKD PNP POLD1 POLE POLR2F POLR3E POP7 PPIF PPRC1 PRC1 PRELID1 PRMT5 PRNP PRPF19 PRPF8 PRRC2A PSMB3 PSMC4 PTGES PTHLH RAD23A RAD54L RANBP1
RANGAP1 RBBP7 RFC2 RFC4 RFK RFWD3 RHOD RMI2 RNASEH2A RPA2 RPS14 RPS6KA1 RPS6KA4 RPTOR RRP12 RUVBL2 SCRIB SELENOW SEMA3B SF3A3 SFN SHMT2 SLC25A10 SLC25A11 SLC26A6
SLC29A1 SLC35B2 SLC3A2 SLC6A6 SLC7A1 SMPD4 SPP1 STIP1 STK40 STRA13 SUMF2 SUV39H2 SYK TCP1 TGIF2 TICRR TIMM10 TIPIN TMEM106C TMEM109 TMEM161A TMEM223 TMEM45A TMPRSS4 TNS4
TOMM22 TONSL TRAF2 TRIB1 TRIM28 TSPAN1 TUBB TUBB4B TUBG1 TUBG2 TXLNA TYMS UCK2 VARS1 XPO6 XRCC3 YBX1 YRDC YWHAH ZDHHC18 ZDHHC9 ZNF142 ZNF496 ZNF620 ZPR1
